Gene set: LJP007 A375 24H-PD-0325901-10
Species: Homo sapiens
Database: Enrichr library LINCS L1000 Chem Pert
Set type: genes differentially expressed after treatment with a drug or compound
Resource: https://clue.io/

Up-regulated or higher (171):
TST, MTMR11, TMEM35A, LGALS8, H2BC12, MDM2, PYGL, SLPI, NEAT1, SELENOP, NCAM1, TSPAN7, SCRG1, RASGRP1, HLA-E, GSTA4, JAG1, ACTG2, CRYAB, PDZK1IP1, LCN2, NDRG2, HCAR3, SELENBP1, COL4A5,
PAPSS1, LOX, TMEM59, YPEL5, PAIP1, CPD, CENPE, WDTC1, SCGB1A1, MXRA5, TMOD1, SPAG4, MEF2C, ST6GALNAC2, SHC1, RARRES2, SERPINB9, COX5B, WFDC2, IGFBP5, C1S, KRT15, GPX1, COL21A1, GUSBP3,
MUC5B, PBXIP1, H1-0, DNM3, NOTCH1, FGFR3, C1R, F13A1, VAMP1, TCF4, AKR1B10, NUPR1, CSF1R, MTSS1, ORAI3, NRCAM, SMARCD3, PGGHG, ITGB2, AOPEP, EFNA1, DDX10, WIPI1, ELOB, CFLAR,
MINDY1, MATN2, C1RL, DNM1, MAGED1, IRF9, NHERF1, ATP1B1, NNT, DPM3, DUSP1, H2BC5, TM7SF2, WFDC1, ID4, FCGBP, MEIS1, RETREG1, OLFM4, ATP6V0E2, GLUL, RUNX1, CALCOCO1, NEFH, CCDC92,
BTBD3, CYBA, GSN, ERBB2, WNT4, MAGED2, DHRS1, PTN, BBLN, CCNG2, C1orf54, CPM, HMOX1, AGT, TMED10, A2M, EGFL6, CDKN1B, SOX4, H2BC12L, EYA2, TSPAN31, LTBP1, TCTA, CFB,
MAP1A, FOSL2, SLC6A8, ACTA2, MVP, TF, SFTPB, ERBB3, IDH1, TBC1D9B, COL1A1, ARHGEF3, MYLK, TUBA1A, EDNRA, ALDH1A1, FOXO4, AHNAK2, TMT1A, TAX1BP3, FBLN1, NME3, GOLGA8B, ADH5, MFGE8,
SOX2, H2AC6, SUSD4, DNAJB2, PTP4A3, SULT1A1, UBA7, CLCA4, SLC26A2, ALDH3A2, SERPINA1, AQP1, SPATA20, RRP12, BEX1, ACACA, CKB, NIPSNAP1, MAOA, PRAF2, MUC4

Down-regulated or lower (163):
ADGRG6, ALDH1A3, ANXA3, BAG3, BIRC5, BST2, C6orf62, CBFB, CBR3, CBX3, CCNA2, CCND1, CCNF, CD164, CD24, CD36, CDC20, CDC25A, CDC6, CDCA4, CDK1, CEMIP2, CENPN, CENPU, CHORDC1,
COL4A2, COTL1, CSE1L, CXCL1, CXCL8, CYP1B1, DDX21, DDX39A, DEK, DKK1, DPH2, DSCC1, DTL, DUSP4, DUSP6, ECT2, EFHD2, EIF1AX, EIF4EBP1, EIF5, ENO1, EREG, FABP4, FABP5, FCN1,
FEN1, FGF2, FN1, FOLR1, FOSL1, FSCN1, GAL, GART, GCH1, GDI2, GINS2, GLS, GTPBP4, H2BC8, HACD3, HMGA1, HMGA2, HMGB2, HPRT1, HSP90AA1, HSP90B1, HSPA14, HSPA8, HSPD1, HSPH1,
IER3, IPO7, IQGAP1, ITGB5, ITPR3, KIF14, KIF18B, KIF23, KPNA2, LAPTM4B, LPL, LRRFIP1, MAD2L1, MCM10, MCM4, MCUB, MCUR1, MELK, MICAL2, MICB, MOK, MTHFD2, MYBL1, NETO2, NFIB,
NOLC1, NOP56, NUP160, PA2G4, PAICS, PARP2, PBK, PFKP, PHLDA1, PHLDA2, PLK1, PNP, POLE2, PPARG, PPAT, PRPF4, PRPS2, PSPH, RAN, RBMS1, RCC1, RFC3, RRM1, RRM2, RRS1,
SCGB2A2, SEPHS1, SERBP1, SLC16A3, SLC20A1, SLC39A8, SMURF2, SNRPB, SPRY2, SRM, SRSF2, SRSF7, STK17A, SYNCRIP, TAF1D, TBL1XR1, TCP1, TFAP2B, TFDP1, TFPI2, TFRC, TGFBR2, THBS1, TLR4, TM4SF1,
TMEM70, TMEM97, TMPO, TMX1, TOP2A, TRIP13, TSR1, TYMS, UAP1, UBE2C, UCK2, YKT6, ZEB1
